# CPC006 A549 24H-pnu 74654-80.0

Organism: Homo sapiens
Source: Enrichr library LINCS L1000 Chem Pert
Set type: genes differentially expressed after treatment with a drug or compound
Resource: https://clue.io/

Up-regulated or higher (83):
- ACAA2 (acetyl-CoA acyltransferase 2)
- ADCY2 (adenylate cyclase 2)
- AKAP13 (A-kinase anchoring protein 13)
- ALG12 (ALG12 alpha-1,6-mannosyltransferase)
- ANGPT2 (angiopoietin 2)
- APOE (apolipoprotein E)
- ARHGEF10 (Rho guanine nucleotide exchange factor 10)
- ARID5A (AT-rich interaction domain 5A)
- ARIH1 (ariadne RBR E3 ubiquitin protein ligase 1)
- ASAP3 (ArfGAP with SH3 domain, ankyrin repeat and PH domain 3)
- ASRGL1 (asparaginase and isoaspartyl peptidase 1)
- ATRAID (all-trans retinoic acid induced differentiation factor)
- ATXN10 (ataxin 10)
- C11orf71 (chromosome 11 open reading frame 71)
- C1orf35 (chromosome 1 open reading frame 35)
- CA4 (carbonic anhydrase 4)
- CCDC106 (coiled-coil domain containing 106)
- CD244 (CD244 molecule)
- CDH3 (cadherin 3)
- CEP76 (centrosomal protein 76)
- CEP83 (centrosomal protein 83)
- CHRNG (cholinergic receptor nicotinic gamma subunit)
- CLDN15 (claudin 15)
- COPZ1 (coat protein complex I subunit zeta 1)
- CORO1A (coronin 1A)
- CPN2 (carboxypeptidase N subunit 2)
- CROCC (ciliary rootlet coiled-coil, rootletin)
- CYLD (CYLD lysine 63 deubiquitinase)
- CYP3A43 (cytochrome P450 family 3 subfamily A member 43)
- CYP51A1 (cytochrome P450 family 51 subfamily A member 1)
- DLEC1 (DLEC1 cilia and flagella associated protein)
- DTNA (dystrobrevin alpha)
- EPOR (erythropoietin receptor)
- ERG (ETS transcription factor ERG)
- FBXL12 (F-box and leucine rich repeat protein 12)
- FGF5 (fibroblast growth factor 5)
- FOXC2 (forkhead box C2)
- HAVCR1 (hepatitis A virus cellular receptor 1)
- HDAC6 (histone deacetylase 6)
- HOMER2 (homer scaffold protein 2)
- IFNGR1 (interferon gamma receptor 1)
- IKBKB (inhibitor of nuclear factor kappa B kinase subunit beta)
- IKBKE (inhibitor of nuclear factor kappa B kinase subunit epsilon)
- IL12A (interleukin 12A)
- JPT2 (Jupiter microtubule associated homolog 2)
- LOC145678
- MIR9-1HG (MIR9-1 host gene)
- NOX1 (NADPH oxidase 1)
- NPAS2 (neuronal PAS domain protein 2)
- NPC1 (NPC intracellular cholesterol transporter 1)
- NPEPL1 (aminopeptidase like 1)
- NPHP4 (nephrocystin 4)
- NUDT9 (nudix hydrolase 9)
- POLE2 (DNA polymerase epsilon 2, accessory subunit)
- POLR1HASP (POLR1H antisense, pseudogene)
- PPP1CC (protein phosphatase 1 catalytic subunit gamma)
- PPP2R5A (protein phosphatase 2 regulatory subunit B'alpha)
- PRKAG2 (protein kinase AMP-activated non-catalytic subunit gamma 2)
- PRX (periaxin)
- RAE1 (ribonucleic acid export 1)
- RAP1GAP (RAP1 GTPase activating protein)
- RELB (RELB proto-oncogene, NF-kB subunit)
- RPA1 (replication protein A1)
- RREB1 (ras responsive element binding protein 1)
- SH3BP5 (SH3 domain binding protein 5)
- SKIC2 (SKI2 subunit of superkiller complex)
- SLC14A2 (solute carrier family 14 member 2)
- SLC5A6 (solute carrier family 5 member 6)
- SRC (SRC proto-oncogene, non-receptor tyrosine kinase)
- SYK (spleen associated tyrosine kinase)
- TATDN2 (TatD DNase domain containing 2)
- TCERG1 (transcription elongation regulator 1)
- TRIM13 (tripartite motif containing 13)
- UBQLN2 (ubiquilin 2)
- ZNF93 (zinc finger protein 93)
- ZNHIT1 (zinc finger HIT-type containing 1)
- ZP2 (zona pellucida glycoprotein 2)
- ZPBP (zona pellucida binding protein)
- ZRSR2 (zinc finger CCCH-type, RNA binding motif and serine/arginine rich 2)
- ZSCAN12 (zinc finger and SCAN domain containing 12)
- ZSCAN16 (zinc finger and SCAN domain containing 16)
- ZYX (zyxin)
- ZZEF1 (zinc finger ZZ-type and EF-hand domain containing 1)

Down-regulated or lower (67):
OGDH, CRB1, ADGRB1, RMC1, NTRK2, B3GALT1, ATP2A3, BMAL1, ATF4, CST5, HADHA, DUSP7, GPRASP3, NOC2L, NKAPD1, NR2C2, DFFB, GABRA4, CES3, EGFR, METTL4, FLAD1, FZD2, APOOL, KRT31,
CALU, CCNL2, RASA1, GRM1, CCL22, DUSP3, APPBP2, CD53, RARB, DDX27, NR2E1, POP4, GLRX, ITGA2, PGM1, ATP8B4, NFIB, CLPP, CCL18, KLHL35, ARTN, BABAM2, MBNL1, PROS1, ZNF83,
APOA1, LAMA3, BCAT1, EED, RAB31, CDK16, FMO2, EIF5A, AGGF1, TOR1A, BAHD1, ZNF862, RPAP1, ATXN7L1, C14orf93, C6orf62, ZNF821
